CPC013 A549 24H-s1053-10.0
Homo sapiens, Enrichr library LINCS L1000 Chem Pert

Set type: genes differentially expressed after treatment with a drug or compound
Resource: https://clue.io/

Up-regulated or higher (140):
ABI2, ABI3BP, ACAT2, ACBD3, ACKR4, ADAMTS8, ADRA1A, AHCYL2, AIRIM, ALDH4A1, ALG8, ALOX5AP, AMZ2, AP3S2, APOE, ARHGAP33, ARHGAP35, ARID1A, ARL4C, ARPC2, ARSD, ASCL1, ATG9A, ATN1, ATP6V0A1,
BAP1, BIN3, BTF3P11, C1QA, C1QB, CACNA1D, CASP1, CASP6, CAST, CCHCR1, CCKBR, CCNA1, CCNA2, CCND2, CCR3, CD4, CDC14A, CEP72, CHCHD7, CHRNA2, CIB2, CLEC16A, COPZ2, CREB3L1, CREBL2,
DAG1, DCHS2, DIMT1, DPT, DRD1, DST, EDNRA, EI24, ELK1, EN1, EPS8L1, EXOG, EZH1, FAM135A, FAM182B, FBXL12, FBXO24, FZD1, FZD9, GABRA6, GALR2, GCLC, GLP2R, GNAQ, GNAS,
GOLGA1, GPAA1, GPR22, GYPA, HADHA, HEMK1, HNRNPA3, HNRNPL, HTR5A, ICAM3, IDH2, IER3, IFNA2, IKBKB, IKBKE, IL16, IMPDH1, ISYNA1, ITGA7, ITGB3, ITGB5, ITSN1, IVD, KATNA1, LAMB4,
LDB1, LHX1, LIMCH1, MAP3K4, MCOLN1, MINDY1, MLNR, MPC2, MTERF3, MYOZ2, NABP1, NOL3, NPAS1, NPTN, NR2F6, NR3C1, NRF1, P4HTM, PIN1, PKP3, PLPP1, PMPCA, PNLIPRP2, PPP6R1, REX1BD,
RMC1, SDHB, SLC26A1, SNX6, ST3GAL6, STK10, STUM, TAF7L, TCP10L3, TMEM97, TMT1A, VCAM1, WASHC3, ZKSCAN5, ZWINT

Down-regulated or lower (68):
- ACTR2 (actin related protein 2)
- ADGRE3 (adhesion G protein-coupled receptor E3)
- ANKRD12 (ankyrin repeat domain 12)
- APAF1 (apoptotic peptidase activating factor 1)
- ARID5B (AT-rich interaction domain 5B)
- ARL1 (ARF like GTPase 1)
- ATP6V1D (ATPase H+ transporting V1 subunit D)
- AURKA (aurora kinase A)
- AXIN1 (axin 1)
- BBS7 (Bardet-Biedl syndrome 7)
- CACNA1I (calcium voltage-gated channel subunit alpha1 I)
- CASP10 (caspase 10)
- CBS (cystathionine beta-synthase)
- CD81 (CD81 molecule)
- CDH18 (cadherin 18)
- CENPM (centromere protein M)
- CHD3 (chromodomain helicase DNA binding protein 3)
- COA1 (cytochrome c oxidase assembly factor 1)
- CRB1 (crumbs cell polarity complex component 1)
- DAXX (death domain associated protein)
- DEGS1 (delta 4-desaturase, sphingolipid 1)
- DNAJB5 (DnaJ heat shock protein family (Hsp40) member B5)
- DPP6 (dipeptidyl peptidase like 6)
- DSCC1 (DNA replication and sister chromatid cohesion 1)
- EDEM1 (ER degradation enhancing alpha-mannosidase like protein 1)
- EED (embryonic ectoderm development)
- EP300 (EP300 lysine acetyltransferase)
- EVA1B (eva-1 homolog B)
- EYA2 (EYA transcriptional coactivator and phosphatase 2)
- FBN1 (fibrillin 1)
- FKBP4 (FKBP prolyl isomerase 4)
- FMO2 (flavin containing dimethylaniline monoxygenase 2)
- GABRR2 (gamma-aminobutyric acid type A receptor subunit rho2)
- GAPDH (glyceraldehyde-3-phosphate dehydrogenase)
- GDF2 (growth differentiation factor 2)
- GMIP (GEM interacting protein)
- GRAMD4 (GRAM domain containing 4)
- GUCY1A2 (guanylate cyclase 1 soluble subunit alpha 2)
- ITCH (itchy E3 ubiquitin protein ligase)
- JMJD6 (jumonji domain containing 6, arginine demethylase and lysine hydroxylase)
- KCND3 (potassium voltage-gated channel subfamily D member 3)
- LAG3 (lymphocyte activating 3)
- LOC1720
- LPGAT1 (lysophosphatidylglycerol acyltransferase 1)
- MTCL1 (microtubule crosslinking factor 1)
- MVB12B (multivesicular body subunit 12B)
- MYL9 (myosin light chain 9)
- NR4A2 (nuclear receptor subfamily 4 group A member 2)
- P3H2 (prolyl 3-hydroxylase 2)
- PLEKHH3 (pleckstrin homology, MyTH4 and FERM domain containing H3)
- PPP2R5D (protein phosphatase 2 regulatory subunit B'delta)
- PRDM4 (PR/SET domain 4)
- PRR15L (proline rich 15 like)
- PTMA (prothymosin alpha)
- RB1 (RB transcriptional corepressor 1)
- RFC2 (replication factor C subunit 2)
- RNF128 (ring finger protein 128)
- RPL39L (ribosomal protein L39 like)
- SH3BP5 (SH3 domain binding protein 5)
- SLC25A16 (solute carrier family 25 member 16)
- STAT5B (signal transducer and activator of transcription 5B)
- TIMM9 (translocase of inner mitochondrial membrane 9)
- TMCO1 (transmembrane and coiled-coil domains 1)
- TMEM267 (transmembrane protein 267)
- TOP2A (DNA topoisomerase II alpha)
- USP14 (ubiquitin specific peptidase 14)
- ZZEF1 (zinc finger ZZ-type and EF-hand domain containing 1)
- ZZZ3 (zinc finger ZZ-type containing 3)
